alfacalcidol 5282181 human GSE15947 sample 3364
Homo sapiens, Enrichr library Drug Perturbations from GEO

Study: GSE15947
Set type: genes differentially expressed after treatment with a drug or compound
Resource: http://www.ncbi.nlm.nih.gov/geo/

Up-regulated or higher (276):
SRM, CEBPA, STK39, KLK6, SNHG12, ABTB3, C1QTNF5, SCNN1B, ELOVL7, AIFM2, CAVIN2, P2RY2, IGFBP6, ARHGEF37, VPS37B, PDE2A, RAPGEFL1, PLEKHJ1, ATP6V0E2, PLPP2, FADS1, SNHG4, CA9, SNHG20, CAPNS1,
CIB1, HOMER2, SLC39A4, MREG, GRB14, HR, CRABP2, KIF26A, KRT13, ALDH3B2, MAP3K21, GOLGA8A, CTSD, LBH, MAOA, HSPG2, CCDC88C, DENND6B, GLDC, S100A3, PLD6, HK2, ACSL1, SAPCD2, UCA1,
TMEM201, RAB3A, SNHG3, FTH1, ROM1, TNFRSF21, SPRR1A, LOC284837, THBD, MELTF, GRINA, FOCAD, TIMP4, MTSS1, COMTD1, ADAM15, ADSS1, IDH2, UNC5B, SULT1A4, PADI3, GPCPD1, AKR1C3, ZDHHC23, FHIT,
TMEM40, YBX2, CLSTN3, HOMER3, HES7, ZNF185, PNPLA3, SDK1, GLUD1, TMEM91, DUSP10, SLPI, LYPD3, TFCP2L1, LHFPL2, GPD1L, ZNF165, EPHB6, SLC37A2, SRPX, LIPG, PIK3C2B, GOLGA2P7, SCNN1G, UPP1,
RILP, TPD52L1, PPARG, BGN, TMEM52, ABLIM1, ANOS1, GM2A, PTK6, FABP5, KLK8, PRXL2A, PLXNA2, PLA2G10, KRT16, SULF1, TSPAN1, CLU, LOC727751, ATOSB, TMEM38A, SLC68A1, YRDC, ADM, AQP3,
PIR, NIBAN1, LEAP2, AKR1C1, PRR5, KCNN4, DTX4, SNHG19, SLC67A1, CA2, DKK1, HES6, TRAF4, IGFBP2, STEAP3, TMTC1, SEMA3B, TMEM79, MME, EOMES, LYPD5, MMP24OS, ABLIM3, ACAP3, SERPINB1,
COL16A1, FOS, LPAR3, CLMB, CGREF1, FAM86B1, PLCD4, SYNC, ARPIN, RAB26, TRIM35, TFEB, CD14, NCR3LG1, TM7SF2, UST, TLCD1, FTH1P5, CA12, TFRC, MED24, EEF2KMT, CREG1, ADGRE5, SHROOM2,
IGSF8, CRIP1, IFITM10, PXYLP1, KCNQ5, KLK5, ARHGEF16, GAMT, PNLIPRP3, GPRC5A, HIF1A, FAM86C1P, CHCHD10, CYP24A1, LOX, MMP28, CYSTM1, ELMO3, FOSL1, CRLF1, BOLA2, TRIM7, MATK, COL7A1, MIRLET7D,
CAMP, HRCT1, CFD, CLIC3, MCRIP2, NGEF, PORCN, PLCXD1, FXYD3, SFTPD, SPRR1B, ELAPOR2, ESRRA, ZBTB16, USP2, PRR15, CALML3, GBA2, ADAMTSL3, FBLIM1, CASTOR1, ADIRF-AS1, TMPRSS4, ADIRF, HBEGF,
G6PD, SGPP2, ZNF296, CEL, CHST11, TIGD1, SFXN4, GOLGA8B, SEMA3F, TINAGL1, CST6, SMG1P3, MOCOS, RASSF5, TMEM184A, MALL, LOC100287497, HAUS7, NUDT18, PLCD1, CDA, EFL1, CLDN7, MXRA5, NPTX2,
DNER, SULT1A2, RYR1, RRP9, ERMP1, SEMA3C, SULT1A1, GDPD3, MAPK13, FAM219B, FOXQ1, SLC27A4, ETNK2, CCNA1, LOC100505666, MAMLD1, NMU, KRT6B, FAT2, NTHL1, BARX2, MAL2, PTGES, SNN, ARHGEF28,
GPX3

Down-regulated or lower (324):
LOC100506941 XAF1 VEGFC USP18 HACD4 CAP2 KIF11 PTGER4 OAS3 PROS1 EPSTI1 MGLL ZG16B ALDH3A1 UGCG MOSPD1 NNMT LHFPL6 CLIP2 MFAP2 TTK PRTFDC1 IFITM1 RAB42 TGFB1I1
OLFML2A CARD16 RNASE4 H2BC7 S100A9 ZNF559 COL5A2 ABCG1 SERTAD4-AS1 C1QTNF1 DTX3L H2BC21 STON1 SCEL CYP2S1 GPC4 SLC2A10 DHRS3 H3C10 CCN1 KCTD14 IRF7 ARHGAP25 IFIT5 PBXIP1
LTB4R IFITM3 BST2 TP53AIP1 EDN1 LXN SPARC MYO1C OAS1 DLL1 H2AC6 STING1 LARP6 WASHC4 ZBED2 AMIGO2 CD72 CRYL1 IFIT3 PSMB8-AS1 SCN4B ARL9 CCDC3 KDR NTN4
SAMHD1 SYCE2 PARP9 PRSS23 PLEKHA1 MRAP2 IFI27 COL4A1 SAA2 CHST15 IFI6 HSPA2 HERC5 HEG1 SLCO2A1 SP110 ST3GAL5 SH3RF3 ITGAV C1R GHR MYO6 HLF NMI IRF9
CKAP2L APCDD1 ANKH EFEMP2 BEX2 PLK2 BASP1 ANXA6 BTN3A2 PAMR1 GNG12 FHDC1 HYI HRH1 GSEC SP100 CERT1 RNF32-DT ISG15 PLSCR1 HSF2BP PLAC1 MICAL1 MAN1A1 PIERCE2
MMP2 SLX4IP TRIM21 LTBP1 GJB6 SHFL PCDH7 ASPHD2 NXT2 TAGLN ETS1 UGT1A10 LIMA1 PIK3IP1 AXL SELENOM OPTN ABCA1 HERC6 TMEM45A NTM CFAP251 RASSF10 KBTBD7 FAM167A
TAPBPL CASP1 MYL9 ZFYVE1 FBN2 DNAJB4 TBL1X LOC100506870 LAMP3 CYP1A1 IFI27L2 SERPINF2 RIGI SLC39A7 H2BC6 PLAC8 MATN2 H2BC9 MEST MARCKS CLDN1 CTSV UGT1A4 TDRD7 TNNC1
TNS1 LOC100506480 TMEM98 H2BC5 TRIM59 FN1 OASL ACP5 CCNJL BNIP3L PSMB9 GNG11 TSPAN5 UBE2L6 KRT80 IFIT1 TMEM263 TP73 ADD3 IL2RB APOBEC3B C1D ERAP2 CCL2 STAT1
SYNE3 CABYR BEX4 ARMCX1 VWA5A MFAP5 F2R S100A8 IFI44L TRIM6-TRIM34 COL5A1 F2RL1 ANXA3 LAMC2 SERPINF1 GLRX PLSCR4 LIMCH1 GAS6 NRIP3 IFNK GLT8D2 ANG PARD3 H2BC11
H4C15 PARP14 FOXO6 C1QTNF2 C1S TGM1 CAVIN3 CRIM1 NDC80 ETV1 IFIH1 H2BC14 CCK SALL2 CALCOCO1 CCN2 CD24 PSMB10 SUSD2 PLAAT4 IL6 LPXN H2AC19 H2BC12L IFI16
DDX60 GCOM1 TRAM1 PPM1M CDC42EP3 CMPK2 F3 PSMB8 C3 CPA4 SPINK6 H1-3 CXCL14 IGFBP4 ASPM OAS2 COL8A1 KLHL25 CCND2 TAP1 RIBC2 HOGA1 RAB3B MET EMP3
IGFBPL1 H2BC12 PARP12 RERG H2BC10 TGM2 FBLN5 ANKRD2 RHOBTB2 KTN1 TNFSF15 MYH10 KLHDC9 ARG2 H2AC18 IER3 SMCO4 MX1 TOP2B IGFBP3 CCDC80 MARCHF4 CIMAP1C TCF7L1 DHDH
IRF1 PHLDA1 IFITM2 PMCH FST NDRG2 SNTA1 GJB2 SFTA1P LINC00324 TSLP AZIN2 H1-2 MSRB3 IFI35 TRAM2 IFI44 KRT32 GBP3 DLK2 SERPINB2 PDZK1IP1 FRMD5 KRT15
